Gene set: POU4F1 KO MOUSE GSE19997 CREEDSID GENE 2947
Species: Mus musculus
Database: Enrichr library TF Perturbations Followed by Expression
Study: GSE19997
Set type: genes differentially expressed after knockdown, knockout, mutation or overexpression of the named gene
Resource: http://www.ncbi.nlm.nih.gov/geo/

Up-regulated or higher (360):
Abcd3, Abcg2, Abhd6, Acp3, Actr6, Acvr1, Adam9, Adgrd1, Adrb1, Afap1l1, Ahr, Alcam, Ank1, Ankrd37, Aplnr, Appl1, Appl2, Arid1b, Arl4c, Arl6, Armc8, Armcx1, Armcx2, Arrdc3, Asnsd1,
Aspn, Atg10, Atg4c, Atp10d, Atp11a, Avil, Bace2, Bach2, Basp1, Bcl2l15, Bco2, Bmi1, Bpnt2, C1qb, C1qc, Calcrl, Camkk2, Capn2, Casp4, Casp8, Cav1, Cav2, Cbfb, Cblb, Cbr3,
Ccng2, Cd164l2, Cd33, Cd48, Cd69, Cdc50a, Cdk17, Cdk19, Cdk20, Cdkn1c, Cdkn2b, Ch25h, Chn2, Cited4, Clec10a, Clec4e, Clec7a, Cln5, Cltrn, Cnep1r1, Cnot6l, Col11a1, Coro2b, Cpe, Crisp1,
Csnk1g3, Csrnp2, Cth, Ctnnbl1, Ctsc, Ctsl, Cxcl10, Cxcl3, Ahrr, Dab2, Dach1, Dach2, Dcaf12l1, Dcbld1, Dclk3, Decr2, Dennd5a, Dip2c, Diras2, Disp1, Dmrta2, Dnaja2, Dram2, Dtwd2, Dtx3l,
Dusp22, Dync1i2, Echdc1, Eeig2, Efr3a, Ehd4, Emp1, Epm2aip1, Erc2, Ermp1, Esyt2, Etnk1, Fabp5, Fam110c, Fam168b, Fam219a, Fam221a, Fbxo11, Fbxo33, Fbxo8, Fgf13, Fggy, Fgl2, Fnbp1l, Fnip2,
Fos, Foxn3, Fst, Fyn, G3bp2, Gab1, Galnt1, Galnt2, Gcnt1, Ggh, Glce, Glis3, Gnai1, Gpat3, Gpr137b, Gpr34, Grb14, Gtf3c4, Hal, Hapln1, Heca, Helz2, Higd1c, Hmgn3, Homer1,
Cpd, Hpgds, Hpse, Hspa1b, Ift70b, Il15, Inpp1, Inpp5f, Insm1, Ints2, Ipp, Irf8, Isg15, Isoc1, Itfg1, Itga6, Jun, Kbtbd7, Kctd12, Kdsr, Khdrbs3, Kif21a, Kif26b, Klhl2, Klhl42,
Kynu, Lactb, Lamp2, Lbh, Ldlrad3, Ldlrap1, Lmtk2, Lpar6, Lpl, Lrrc58, Ly75, Ly96, Mab21l1, Magee1, Mamdc2, Manba, Maob, Map2k6, Map3k1, Mbd2, Mbtps2, Mctp1, Mcub, Mdfic, Memo1,
Mex3b, Mfhas1, Mid1ip1, Milr1, Mlx, Morn4, Mtmr7, Myadm, N4bp2l1, Nalf1, Nbea, Nceh1, Nectin2, Nemp2, Neurl3, Nherf4, Nicn1, Nipa1, Nlk, Nlrp12, Nlrp6, Nlrx1, Notch1, Npepps, Nrbf2,
Nrep, Nsmaf, Nudt4, Nxt2, Olfm1, Olfm2, Olfml2b, Oxsr1, P2ry10, P2ry14, P4ha2, Pank3, Parm1, Parp12, Pawr, Pcmtd2, Pcyox1, Pde12, Pde3b, Pdpk1, Pgap4, Phlpp1, Pik3c3, Pir, Pla2g7,
Plcxd2, Pld4, Plekha2, Plod2, Ccn3, Pou6f1, Pparg, Ppargc1a, Ppp1r3b, Prkaa1, Prkci, Pkd2, Prom1, Prxl2c, Ptger2, Ptgr3, Ptprf, Rab11a, Rab28, Rab33b, Rab3ip, Rab40b, Rab5a, Rab6a, Ranbp9,
Rap2c, Raph1, Rbak, Rbm11, Rbms1, Reep3, Rgs18, Rgs7bp, Rnf144b, Rnf145, Rnf19b, Rnls, Robo1, Rprm, Rps6ka6, Satb1, Serinc1, Serpinb8, Sgce, Sgms2, Spp1, Sgpp1, Six1, Slc12a2, Slc16a7, Slc23a2,
Slc25a24, Slc25a46, Slc26a1, Slc30a4, Slc31a1, Slc35d2, Slc36a4, Slc5a11, Slc66a3, Slc9b2, Slpi, Smagp, Smim13, Snap91, Snrk, Snx14, Snx27, Snx7, Socs2, Socs6, Sorl1, Sppl2a, Spsb4, Sptssa, Sptssb,
St8sia4, Stk39, Sucnr1, Susd2, Tanc1, Tasp1, Tbc1d19, Tcf4, Tcf7l2, Tdrp, Tesk2, Tfcp2, Thy1, Tifa, Tifab, Tle1, Tmx3, Trappc2, Trpc6, Trpv2, Tspan12, Ttc39b, Tubgcp3, Ugt1a10, Usp38,
Vbp1, Vegfc, Vwf, Wasf1, Wdr7, Wwc2, Zbtb18, Zdhhc2, Zfyve21

Down-regulated or lower (148):
- Gfi1 (growth factor independent 1 transcription repressor)
- Unc119 (unc-119 lipid binding chaperone)
- SIGLEC5
- Nkg7 (natural killer cell group 7 sequence)
- Card10 (caspase recruitment domain family, member 10)
- Btla (B and T lymphocyte associated)
- Perp (PERP, TP53 apoptosis effector)
- Dok2 (docking protein 2)
- Prodh (proline dehydrogenase)
- Stx3 (syntaxin 3)
- Rogdi (rogdi homolog)
- Sh2d5 (SH2 domain containing 5)
- Fgf3 (fibroblast growth factor 3)
- Asb2 (ankyrin repeat and SOCS box-containing 2)
- Ddc (dopa decarboxylase)
- Ltc4s (leukotriene C4 synthase)
- Ankrd9 (ankyrin repeat domain 9)
- Hmgn5 (high-mobility group nucleosome binding domain 5)
- Ecm1 (extracellular matrix protein 1)
- Smad6 (SMAD family member 6)
- Mphosph10 (M-phase phosphoprotein 10 (U3 small nucleolar ribonucleoprotein))
- Nherf2 (NHERF family PDZ scaffold protein 2)
- Il4 (interleukin 4)
- Dmkn (dermokine)
- Ppp1r14a (protein phosphatase 1, regulatory inhibitor subunit 14A)
- Smim5 (small integral membrane protein 5)
- Slc35d3 (solute carrier family 35, member D3)
- Pdia2 (protein disulfide isomerase associated 2)
- Kcng2 (potassium voltage-gated channel, subfamily G, member 2)
- Col18a1 (collagen, type XVIII, alpha 1)
- Clec11a (C-type lectin domain family 11, member a)
- Gpx3 (glutathione peroxidase 3)
- Chac1 (ChaC, cation transport regulator 1)
- Mki67 (antigen identified by monoclonal antibody Ki 67)
- Ndc80 (NDC80 kinetochore complex component)
- Ms4a2 (membrane-spanning 4-domains, subfamily A, member 2)
- Furin (furin, paired basic amino acid cleaving enzyme)
- Mns1 (meiosis-specific nuclear structural protein 1)
- Slc2a6 (solute carrier family 2 (facilitated glucose transporter), member 6)
- S100a6 (S100 calcium binding protein A6 (calcyclin))
- Id2 (inhibitor of DNA binding 2)
- Lipt2 (lipoyl(octanoyl) transferase 2 (putative))
- Tpsg1 (tryptase gamma 1)
- Lrg1 (leucine-rich alpha-2-glycoprotein 1)
- Tnfsf13 (tumor necrosis factor (ligand) superfamily, member 13)
- Slc38a5 (solute carrier family 38, member 5)
- B3gnt7 (UDP-GlcNAc:betaGal beta-1,3-N-acetylglucosaminyltransferase 7)
- Sapcd1 (suppressor APC domain containing 1)
- Dkkl1 (dickkopf-like 1)
- Oaf (out at first homolog)
- Epx (eosinophil peroxidase)
- Nucb2 (nucleobindin 2)
- Ldhc (lactate dehydrogenase C)
- Lipg (lipase G, endothelial type)
- Ankrd63 (ankyrin repeat domain 63)
- Baiap3 (BAI1-associated protein 3)
- Stap2 (signal transducing adaptor family member 2)
- Ccl4 (C-C motif chemokine ligand 4)
- Gnl2 (guanine nucleotide binding protein nucleolar 2)
- Lat (linker for activation of T cells)
- Ccl3 (C-C motif chemokine ligand 3)
- P2ry6 (pyrimidinergic receptor P2Y, G-protein coupled, 6)
- Wnk4 (WNK lysine deficient protein kinase 4)
- Il1r2 (interleukin 1 receptor, type II)
- Prg3 (proteoglycan 3)
- Polr1e (polymerase (RNA) I polypeptide E)
- Crip1 (cysteine-rich protein 1)
- Cst7 (cystatin F (leukocystatin))
- Gjb3 (gap junction protein, beta 3)
- Gpc1 (glypican 1)
- Reep6 (receptor accessory protein 6)
- Tec (tec protein tyrosine kinase)
- Gzmb (granzyme B)
- Cpne5 (copine V)
- Pglyrp1 (peptidoglycan recognition protein 1)
- Batf3 (basic leucine zipper transcription factor, ATF-like 3)
- Il6 (interleukin 6)
- Prss16 (serine protease 16 (thymus))
- Rasl11b (RAS-like, family 11, member B)
- Ada (adenosine deaminase)
- Mtif2 (mitochondrial translational initiation factor 2)
- Ethe1 (ethylmalonic encephalopathy 1)
- Arhgdig (Rho GDP dissociation inhibitor gamma)
- Mcrip2 (MAPK regulated corepressor interacting protein 2)
- Slc6a12 (solute carrier family 6 (neurotransmitter transporter, betaine/GABA), member 12)
- Pdxk (pyridoxal (pyridoxine, vitamin B6) kinase)
- Padi2 (peptidyl arginine deiminase, type II)
- Spns2 (SPNS lysolipid transporter 2, sphingosine-1-phosphate)
- Slc6a13 (solute carrier family 6 (neurotransmitter transporter, GABA), member 13)
- Selp (selectin, platelet)
- Dipk1b (divergent protein kinase domain 1B)
- Pkdcc (protein kinase domain containing, cytoplasmic)
- H19 (H19, imprinted maternally expressed transcript)
- Slc45a3 (solute carrier family 45, member 3)
- Rnd1 (Rho family GTPase 1)
- Tacc2 (transforming, acidic coiled-coil containing protein 2)
- Plek2 (pleckstrin 2)
- Oosp1 (oocyte secreted protein 1)
- B4galnt4 (beta-1,4-N-acetyl-galactosaminyl transferase 4)
- Fbp1 (fructose bisphosphatase 1)
- Reck (reversion-inducing-cysteine-rich protein with kazal motifs)
- Tspan4 (tetraspanin 4)
- Tuba8 (tubulin, alpha 8)
- Tmem53 (transmembrane protein 53)
- Selenom (selenoprotein M)
- Gp9 (glycoprotein 9 platelet)
- Phlda2 (pleckstrin homology like domain, family A, member 2)
- Pglyrp2 (peptidoglycan recognition protein 2)
- Clu (clusterin)
- Rapgef3 (Rap guanine nucleotide exchange factor (GEF) 3)
- Rtkn (rhotekin)
- Cpa3 (carboxypeptidase A3, mast cell)
- Stag2 (STAG2 cohesin complex component)
- Ndrg2 (N-myc downstream regulated gene 2)
- Septin5 (septin 5)
- Cracr2b (calcium release activated channel regulator 2B)
- Rapsn (receptor-associated protein of the synapse)
- Cma1 (chymase 1, mast cell)
- Stat4 (signal transducer and activator of transcription 4)
- Hrc (histidine rich calcium binding protein)
- Cd79b (CD79B antigen)
- St14 (suppression of tumorigenicity 14 (colon carcinoma))
- F13a1 (coagulation factor XIII, A1 subunit)
- Mogat2 (monoacylglycerol O-acyltransferase 2)
- Gnl3 (guanine nucleotide binding protein nucleolar 3)
- Lilrb4a (leukocyte immunoglobulin-like receptor, subfamily B, member 4A)
- Npl (N-acetylneuraminate pyruvate lyase)
- Slc28a2 (solute carrier family 28 (sodium-coupled nucleoside transporter), member 2)
- Pxdc1 (PX domain containing 1)
- Rgcc (regulator of cell cycle)
- Clnk (cytokine-dependent hematopoietic cell linker)
- Tmem119 (transmembrane protein 119)
- Avpi1 (arginine vasopressin-induced 1)
- Dusp2 (dual specificity phosphatase 2)
- Parp8 (poly (ADP-ribose) polymerase family, member 8)
- Scnn1a (sodium channel, nonvoltage-gated 1 alpha)
- Endog (endonuclease G)
- Slc52a3 (solute carrier protein family 52, member 3)
- Spns3 (SPNS lysolipid transporter 3, sphingosine-1-phosphate (putative))
- Cass4 (Cas scaffolding protein family member 4)
- Alad (aminolevulinate, delta-, dehydratase)
- Gtf3c3 (general transcription factor IIIC, polypeptide 3)
- Tspoap1 (TSPO associated protein 1)
- Kcnk12 (potassium channel, subfamily K, member 12)
- Atp1b1 (ATPase, Na+/K+ transporting, beta 1 polypeptide)
- Fcgrt (Fc fragment of IgG receptor and transporter)
- Gp1bb (glycoprotein Ib, beta polypeptide)
- Slc6a4 (solute carrier family 6 (neurotransmitter transporter, serotonin), member 4)
